Organism: Homo sapiens
Source: KEA3, L1000FWD kinase drug targets library
Content: genes that change under drugs that target the kinase (L1000)

Genes (450):
ABAT, ABCB1, ABHD2, ACP6, ACSL3, ADD3, ADM, AEBP1, AGR2, AIDA, AKAP12, AKR1C1, AKR1C2, AKR1C3, ALDH1A1, ALDH1A2, ALDH1A3, ANO10, ANPEP, APOH, AREG, ARHGEF3, ARL4C, ARL6IP5, ASNS,
ASRGL1, ASS1, AURKA, AXL, BASP1, BBX, BCL10, BNIP3L, BST2, BZW2, C1QA, C5, CA12, CAPN6, CASP7, CCN1, CCN2, CCND1, CD14, CD163, CD24, CD55, CD79A, CD81, CD9,
CD99, CDC20, CDC25A, CDC50B, CDKN1A, CDKN1B, CDKN1C, CDKN2A, CEACAM1, CENPE, CEP170, CFB, CFD, CFH, CHAC1, CHIC2, CHST2, CITED1, CLEC2B, CLU, COL10A1, COL11A1, COL4A5, COL5A2, COLEC12,
COMT, COXFA4L2, CP, CPD, CREB3L2, CREG1, CRELD2, CTH, CTNNAL1, CTNNB1, CTPS1, CTSB, CTSZ, CXCL12, CXCL13, CXCL5, CXCL6, CXCL8, CYB561, CYB5R1, CYP4B1, DAB2, DCXR, DEFB1, DHCR24,
DLC1, DLEU1, DLG5, DLK1, DMXL2, DNAJC12, DOCK4, DPT, DPYSL2, DPYSL3, DSC2, DTL, DUSP1, DUSP4, DUSP5, DUSP6, E2F2, ECHDC3, EDNRA, EFHC1, EFS, EGFR, EGR3, EIF5A, ELAVL1,
ELF3, ELK3, ELOVL1, ENO2, EPHA2, EPHA3, EPHB2, EPHX1, ESR1, ETS1, ETV1, EZR, F2RL1, FADS1, FAM30A, FBLN1, FBP1, FGA, FGB, FGFR4, FGG, FGL2, FLRT2, FLRT3, FOLR1,
FOSB, FOSL1, FOXN3, FOXO1, FRMD4B, FSCN1, FTH1, FXR1, FZD7, GAA, GADD45B, GALC, GATA3, GGCT, GGT1, GNG11, GPATCH8, GPM6B, GPR137B, GPX1, GPX2, GRK5, GRN, GSTT1, GUCY1A1,
H2AC6, H2AX, H2BC5, H2BC8, HBB, HBEGF, HCAR3, HDAC9, HDLBP, HERC5, HES1, HGD, HINT1, HK1, HLA-DMB, HMG20B, HNRNPL, HOPX, HOXA5, HSD17B4, ID1, IDH2, IER3, IFI16, IGF1R,
IGF2BP3, IGFBP2, IGKC, IGLL1, IL32, IL7R, INHBA, INHBE, IQGAP1, IQGAP2, IRS2, ISG20, ITGA4, ITGA6, ITGAM, ITGB1BP1, ITGB5, ITM2A, JUN, KAZN, KHNYN, KIF20A, KLF2, KLF6, KLK6,
KRT7, LAMA4, LAMA5, LAMP2, LAPTM4B, LCN2, LEF1, LITAF, LOXL2, LPIN2, MACF1, MAFF, MAN1A1, MAP1B, MAP3K5, MAP4K4, MAP7, MARCKSL1, MATN2, MCL1, MCM2, MCM5, MCM6, MCTP1, MDFIC,
MDK, MEF2A, MGP, MICB, MMD, MMP11, MMP7, MNAT1, MT2A, MTCL1, MUC1, MUC16, MX2, MYBL1, MYC, MYCN, NANS, NAV3, NCF2, NDRG1, NDRG2, NDRG4, NEB, NETO2, NEU1,
NFIB, NHERF1, NMT2, NOX4, NPTX1, NR1H3, NT5E, NTM, NUAK1, NUCB2, NUPR1, P2RX5, PALLD, PAN2, PAX5, PBLD, PBX1, PCLO, PDCD4, PDE4DIP, PDGFA, PDLIM1, PDZK1, PDZK1IP1, PEA15,
PECR, PEG10, PEG3, PFKFB3, PHLDA1, PHLDA2, PHYH, PIK3C2B, PIK3R3, PKP4, PLAT, PLAU, PLD3, PLEK, PLEK2, PLK1, PLN, PLOD2, PLSCR4, PNMA2, POLE2, PPIF, PRKAR1A, PRKCQ, PRKD3,
PRNP, PROCR, PRODH, PROM1, PSAT1, PSMB8, PSPH, PTGER3, PTGS2, PTN, PYCARD, QPCT, RAB31, RAD23B, RAMP1, RAPGEF2, RARRES1, RARRES2, RBBP4, RBM38, RBP4, RBPMS, RFTN1, RGS2, RHCG,
RIPOR2, RPL31, RPL37A, RPL38, RPS11, RRM2, S100A8, S100A9, SCGB1D2, SCGB2A1, SCGB2A2, SCNN1A, SCPEP1, SELENBP1, SERPINA1, SERPINE2, SFRP1, SFRP4, SINHCAF, SLBP, SLC15A2, SLC16A3, SLC20A1, SLC38A1, SLC38A6,
SLC43A3, SLC5A6, SLC6A8, SLCO4A1, SLIT2, SLPI, SMAD3, SMAD7, SMAGP, SMURF2, SNX7, SP100, SPDEF, SPRY2, SRPX, SRSF6, ST3GAL6, STAB1, STC1, STC2, STEAP1, STK39, STMN1, STXBP2, TAC1,
TACSTD2, TCL1A, TECR, TGFBI, TGFBR2, THBS1, TIPARP, TM4SF4, TMEM123, TMEM158, TMPRSS2, TNFAIP2, TNFSF10, TNFSF4, TNIP1, TOB1, TPBG, TPD52L1, TRIB2, TRPS1, TSC22D3, TSPAN13, TSPAN5, TUBB2A, TUBB3,
TUBB4B, TUBB6, TXNIP, TYMS, UBA7, UCHL1, UCP2, UFM1, UGT2A3, UNG, UTRN, VAMP8, VAV3, VCAN, VEGFA, VSNL1, VTCN1, VWA5A, WASHC4, WSB1, WWC1, XBP1, ZBTB16, ZEB1, ZFPM2

Set: GSK3B CPC001 HCC515 24H:BRD-K94176593-001-02-9:10
